Gene list: CPC017 NPC 24H-digitoxin-10.0
Species: Homo sapiens
Database: Enrichr library LINCS L1000 Chem Pert
Set type: genes differentially expressed after treatment with a drug or compound
Resource: https://clue.io/

Up-regulated or higher (110):
ABCC5, ACAD8, ACAN, ADK, ADRA2A, ADRA2B, AOX1, ARHGEF2, ATG9A, ATOSB, BAHCC1, BRAP, BTF3P11, BTN3A3, C1orf54, CCDC22, CCND2, CCR1, CD163, CD84, CDADC1, CDC42EP4, CDH6, CDKN2A, CDX1,
CEBPD, CEP135, CHP2, CMC2, CNKSR1, COL1A2, COL4A3, COMMD8, COQ8A, COX7C, CPED1, CTNNAL1, CTRB2, CTTN, CYP51A1, DDX31, DKK3, DTNA, ELAVL1, ENTREP3, ERAP1, EVL, F13B, GAPDH, GJD2,
GLS, GRIK1, GTF2F1, HACL2, HAVCR1, HMGA2, ICOS, IFIT2, IL17RC, ITGB4, ITPR1, KCNK15, KCNK5, KCTD14, KDM4B, KRIT1, LCK, LEPR, LSM14A, MAB21L1, MPIG6B, MRPL24, NEU2, NFX1, NPAS1,
NPHS1, NPR2, NR0B1, NR0B2, NR2E3, NRSN2, NSUN6, NTRK2, NUDT21, OXSR1, PAH, PDS5A, PIGF, PIN1P1, POLR3G, POU3F2, PPP2R5D, PRAF2, PSORS1C2, PTPRC, RAB3GAP1, SERPINA6, SGF29, SRCAP, SULT1E1,
TAOK2, TBC1D1, TFCP2, TGM1, TGM2, UCP3, XK, ZKSCAN5, ZNF10, ZSWIM8

Down-regulated or lower (144):
- NRIP1 (nuclear receptor interacting protein 1)
- CDC25A (cell division cycle 25A)
- GNB5 (G protein subunit beta 5)
- CENPC (centromere protein C)
- CPLANE1 (ciliogenesis and planar polarity effector complex subunit 1)
- BNIP3L (BCL2 interacting protein 3 like)
- HBB (hemoglobin subunit beta)
- CASP7 (caspase 7)
- KIAA0319L (KIAA0319 like)
- DNAJC9 (DnaJ heat shock protein family (Hsp40) member C9)
- ST3GAL6 (ST3 beta-galactoside alpha-2,3-sialyltransferase 6)
- PIP4K2B (phosphatidylinositol-5-phosphate 4-kinase type 2 beta)
- ARHGAP25 (Rho GTPase activating protein 25)
- MAPKAPK5-AS1 (MAPKAPK5 antisense RNA 1)
- CYB5B (cytochrome b5 type B)
- DLK2 (delta like non-canonical Notch ligand 2)
- CALR (calreticulin)
- DNAJC1 (DnaJ heat shock protein family (Hsp40) member C1)
- CLTCL1 (clathrin heavy chain like 1)
- CDKN2D (cyclin dependent kinase inhibitor 2D)
- BAX (BCL2 associated X, apoptosis regulator)
- DHRS2 (dehydrogenase/reductase 2)
- RAB4A (RAB4A, member RAS oncogene family)
- ZNF862 (zinc finger protein 862)
- HSP90B1 (heat shock protein 90 beta family member 1)
- CNTNAP1 (contactin associated protein 1)
- GABRR2 (gamma-aminobutyric acid type A receptor subunit rho2)
- RAI14 (retinoic acid induced 14)
- CEP68 (centrosomal protein 68)
- FLJ42627 (uncharacterized LOC645644)
- ADGRE3 (adhesion G protein-coupled receptor E3)
- AKT1 (AKT serine/threonine kinase 1)
- CHKA (choline kinase alpha)
- PMP22 (peripheral myelin protein 22)
- EMP1 (epithelial membrane protein 1)
- AMBRA1 (autophagy and beclin 1 regulator 1)
- GID8 (GID complex subunit 8 homolog)
- TRIB1 (tribbles pseudokinase 1)
- FBN1 (fibrillin 1)
- RADX (RPA1 related single stranded DNA binding protein, X-linked)
- CASC3 (CASC3 exon junction complex subunit)
- GABPB1-IT1 (GABPB1 intronic transcript)
- OXSM (3-oxoacyl-ACP synthase, mitochondrial)
- RPL39L (ribosomal protein L39 like)
- DOCK9 (dedicator of cytokinesis 9)
- APOC4 (apolipoprotein C4)
- CDK2 (cyclin dependent kinase 2)
- PDE4DIP (phosphodiesterase 4D interacting protein)
- NAXD (NAD(P)HX dehydratase)
- BID (BH3 interacting domain death agonist)
- ABCE1 (ATP binding cassette subfamily E member 1)
- OSER1 (oxidative stress responsive serine rich 1)
- CD7 (CD7 molecule)
- AJAP1 (adherens junctions associated protein 1)
- GLOD4 (glyoxalase domain containing 4)
- EPS8 (EGFR pathway substrate 8, signaling adaptor)
- SRC (SRC proto-oncogene, non-receptor tyrosine kinase)
- COL16A1 (collagen type XVI alpha 1 chain)
- AASDHPPT (aminoadipate-semialdehyde dehydrogenase-phosphopantetheinyl transferase)
- CDC16 (cell division cycle 16)
- ARHGAP33 (Rho GTPase activating protein 33)
- RETREG2 (reticulophagy regulator family member 2)
- PLSCR1 (phospholipid scramblase 1)
- CACNA1G (calcium voltage-gated channel subunit alpha1 G)
- IKBKB (inhibitor of nuclear factor kappa B kinase subunit beta)
- PNLIPRP2 (pancreatic lipase related protein 2 (gene/pseudogene))
- APEH (acylaminoacyl-peptide hydrolase)
- CACYBP (calcyclin binding protein)
- ALDH18A1 (aldehyde dehydrogenase 18 family member A1)
- IPO7 (importin 7)
- CALM1 (calmodulin 1)
- TMEM258 (transmembrane protein 258)
- CRK (CRK proto-oncogene, adaptor protein)
- MCM3 (minichromosome maintenance complex component 3)
- CCNT2 (cyclin T2)
- SKP1 (S-phase kinase associated protein 1)
- PMPCA (peptidase, mitochondrial processing subunit alpha)
- POP4 (POP4 ribonuclease P/MRP subunit)
- AMD1 (adenosylmethionine decarboxylase 1)
- ABHD2 (abhydrolase domain containing 2, acylglycerol lipase)
- ETHE1 (ETHE1 persulfide dioxygenase)
- NR2F6 (nuclear receptor subfamily 2 group F member 6)
- ASGR2 (asialoglycoprotein receptor 2)
- BDH1 (3-hydroxybutyrate dehydrogenase 1)
- COL10A1 (collagen type X alpha 1 chain)
- EPAS1 (endothelial PAS domain protein 1)
- CYP1A1 (cytochrome P450 family 1 subfamily A member 1)
- CASP3 (caspase 3)
- NPBWR2 (neuropeptides B and W receptor 2)
- RPS6KA1 (ribosomal protein S6 kinase A1)
- TGFBR2 (transforming growth factor beta receptor 2)
- CANX (calnexin)
- ITGB3 (integrin subunit beta 3)
- RARB (retinoic acid receptor beta)
- APOD (apolipoprotein D)
- MTFR1 (mitochondrial fission regulator 1)
- DDR1 (discoidin domain receptor tyrosine kinase 1)
- CLCA2 (chloride channel accessory 2)
- KIFBP (kinesin family binding protein)
- CAPRIN1 (cell cycle associated protein 1)
- DENND3 (DENN domain containing 3)
- ENSA (endosulfine alpha)
- CCHCR1 (coiled-coil alpha-helical rod protein 1)
- SCAND1 (SCAN domain containing 1)
- EML3 (EMAP like 3)
- ABCF3 (ATP binding cassette subfamily F member 3)
- DCAF11 (DDB1 and CUL4 associated factor 11)
- ATP6V1D (ATPase H+ transporting V1 subunit D)
- IGF1R (insulin like growth factor 1 receptor)
- HNRNPM (heterogeneous nuclear ribonucleoprotein M)
- KPLCE (KPRP N-terminal and LCE C-terminal like protein)
- LINC03124 (long independently transcribed non-coding RNA 3124)
- ERBB2 (erb-b2 receptor tyrosine kinase 2)
- IL1B (interleukin 1 beta)
- HMGCS1 (3-hydroxy-3-methylglutaryl-CoA synthase 1)
- PUF60 (poly(U) binding splicing factor 60)
- H2BC8 (H2B clustered histone 8)
- BRCA2 (BRCA2 DNA repair associated)
- ARHGAP26 (Rho GTPase activating protein 26)
- CALM3 (calmodulin 3)
- BLCAP (BLCAP apoptosis inducing factor)
- CDC14B (cell division cycle 14B)
- AXIN1 (axin 1)
- TJP1 (tight junction protein 1)
- CRYBB1 (crystallin beta B1)
- FOXG1 (forkhead box G1)
- FERMT2 (FERM domain containing kindlin 2)
- MIA2 (MIA SH3 domain ER export factor 2)
- ELAVL1 (ELAV like RNA binding protein 1)
- CDKL3 (cyclin dependent kinase like 3)
- TRAPPC13 (trafficking protein particle complex subunit 13)
- ADGRB3 (adhesion G protein-coupled receptor B3)
- ASPH (aspartate beta-hydroxylase)
- CDC14A (cell division cycle 14A)
- CLU (clusterin)
- RAB3A (RAB3A, member RAS oncogene family)
- CAPNS1 (calpain small subunit 1)
- CASQ2 (calsequestrin 2)
- C6 (complement C6)
- CACNA1A (calcium voltage-gated channel subunit alpha1 A)
- DBP (D-box binding PAR bZIP transcription factor)
- GUK1 (guanylate kinase 1)
- CD27 (CD27 molecule)
- HFE (homeostatic iron regulator)
